Organism: Homo sapiens
Source: Harmonizome dataset Tahoe Therapeutics Tahoe 100M Perturbation Atlas
Set type: drug perturbation
Association: gene-drug perturbation associations by differential expression of gene following drug perturbation
Measurement: gene expression by RNA-seq

Increased expression (100):
SCD, ERO1A, ITGB1, GOLGA4, ADAM10, FLNB, HSPA5, HSP90B1, ZNF292, DSCAM, RTN4, MINDY2, ELOVL5, EEF2, EIF4A2, ZFAND3, ADAM9, GARS1, RBM39, TXNRD1, NBAS, TMEM41B, ECT2, EEF1A1, ANK2,
VMP1, EXT1, CRIM1, NCEH1, PABPC1, RNF145, NUP58, GNPDA1, EZR, JMJD1C, CDC73, HSP90AB1, NCKAP1, EVI5, EML4, TBL1XR1, ROCK1, LDHA, CAMTA1, CNOT6L, HSPA9, TFG, KMT2C, KDM3A, KMT2E,
TMEM65, PNISR, RBPJ, HIVEP2, PICALM, CD47, PPP2R2A, GBE1, TJP1, SEC23A, UBR5, QKI, COG5, GSK3B, TBC1D22A, NAMPT, CCNL1, LUC7L2, GOLGA2, BIRC6, PTBP2, PDGFC, KDM6A, BNIP3L, ZEB1,
ANKRD11, SEC63, USP24, HDLBP, TXNIP, EPRS1, PLK2, SQSTM1, LPP, PYGB, GLS2, ZCCHC7, RBM26, FXR1, EGLN1, SMG1, SRPK2, RAB1A, NFAT5, SBF2, PPP2R5E, TTC3, MGAT5, CALR, PPP3CA

Decreased expression (100):
- PTMA (prothymosin alpha)
- B3GALT1 (beta-1,3-galactosyltransferase 1)
- BMP10 (bone morphogenetic protein 10)
- RPS6 (ribosomal protein S6)
- RBMS3 (RNA binding motif single stranded interacting protein 3)
- RPS8 (ribosomal protein S8)
- FOXP1 (forkhead box P1)
- RPL35A (ribosomal protein L35a)
- CPED1 (cadherin like and PC-esterase domain containing 1)
- MYO5C (myosin VC)
- GLI3 (GLI family zinc finger 3)
- HSPB1 (heat shock protein family B (small) member 1)
- RPLP1 (ribosomal protein lateral stalk subunit P1)
- HSP90AA1 (heat shock protein 90 alpha family class A member 1)
- ACTG1 (actin gamma 1)
- TPT1 (tumor protein, translationally-controlled 1)
- GAPDH (glyceraldehyde-3-phosphate dehydrogenase)
- RPL34 (ribosomal protein L34)
- RPL26 (ribosomal protein L26)
- ALDH1A2 (aldehyde dehydrogenase 1 family member A2)
- RPS19 (ribosomal protein S19)
- RPS3 (ribosomal protein S3)
- MKI67 (marker of proliferation Ki-67)
- S100A4 (S100 calcium binding protein A4)
- TMSB10 (thymosin beta 10)
- EBNA1BP2 (EBNA1 binding protein 2)
- CCND1 (cyclin D1)
- PKM (pyruvate kinase M1/2)
- ZNF438 (zinc finger protein 438)
- SLC1A3 (solute carrier family 1 member 3)
- DIAPH3 (diaphanous related formin 3)
- STAT1 (signal transducer and activator of transcription 1)
- RPS13 (ribosomal protein S13)
- RPL9 (ribosomal protein L9)
- RPS27A (ribosomal protein S27a)
- RPLP2 (ribosomal protein lateral stalk subunit P2)
- RPL19 (ribosomal protein L19)
- DLG1 (discs large MAGUK scaffold protein 1)
- TUBB4B (tubulin beta 4B class IVb)
- PDE4B (phosphodiesterase 4B)
- CALM1 (calmodulin 1)
- GALNT5 (polypeptide N-acetylgalactosaminyltransferase 5)
- RPS25 (ribosomal protein S25)
- RPL36 (ribosomal protein L36)
- RPL31 (ribosomal protein L31)
- CUX1 (cut like homeobox 1)
- RPS24 (ribosomal protein S24)
- RPL37A (ribosomal protein L37a)
- NPAS2 (neuronal PAS domain protein 2)
- IFITM3 (interferon induced transmembrane protein 3)
- RPL38 (ribosomal protein L38)
- RPL37 (ribosomal protein L37)
- CRPPA (CDP-L-ribitol pyrophosphorylase A)
- ZMYND8 (zinc finger MYND-type containing 8)
- S100A9 (S100 calcium binding protein A9)
- RPL12 (ribosomal protein L12)
- NUCKS1 (nuclear casein kinase and cyclin dependent kinase substrate 1)
- RPS5 (ribosomal protein S5)
- RACK1 (receptor for activated C kinase 1)
- SPRY4 (sprouty RTK signaling antagonist 4)
- HMGB1 (high mobility group box 1)
- RPS12 (ribosomal protein S12)
- RPL7A (ribosomal protein L7a)
- RPL32 (ribosomal protein L32)
- EIF4G3 (eukaryotic translation initiation factor 4 gamma 3)
- LOC102724023 (glutamine amidotransferase class 1 domain containing 3B)
- ARL4C (ARF like GTPase 4C)
- S100A10 (S100 calcium binding protein A10)
- RPL8 (ribosomal protein L8)
- RPL18 (ribosomal protein L18)
- ARL6IP1 (ARL6 interacting reticulophagy regulator 1)
- MACROD2 (mono-ADP ribosylhydrolase 2)
- RPS21 (ribosomal protein S21)
- RPS27 (ribosomal protein S27)
- BCOR (BCL6 corepressor)
- RPL30 (ribosomal protein L30)
- UNC13A (unc-13 homolog A)
- RPS23 (ribosomal protein S23)
- IFI6 (interferon alpha inducible protein 6)
- CAMKMT (calmodulin-lysine N-methyltransferase)
- TUBA1B (tubulin alpha 1b)
- TPI1 (triosephosphate isomerase 1)
- PDE7B (phosphodiesterase 7B)
- ITGA10 (integrin subunit alpha 10)
- MYL12B (myosin light chain 12B)
- EIF2AK2 (eukaryotic translation initiation factor 2 alpha kinase 2)
- PA2G4 (proliferation-associated 2G4)
- RPS14 (ribosomal protein S14)
- RPL28 (ribosomal protein L28)
- SDK1 (sidekick cell adhesion molecule 1)
- THBD (thrombomodulin)
- RIGI (RNA sensor RIG-I)
- GSE1 (Gse1 coiled-coil protein)
- CENPF (centromere protein F)
- RPLP0 (ribosomal protein lateral stalk subunit P0)
- NAV2 (neuron navigator 2)
- EXOC4 (exocyst complex component 4)
- PLSCR1 (phospholipid scramblase 1)
- YWHAB (tyrosine 3-monooxygenase/tryptophan 5-monooxygenase activation protein beta)
- HLA-B (major histocompatibility complex, class I, B)

Gene set: Pioglitazone_SNU-1
Pioglitazone perturbation in SNU-1 cell line (Tahoe Therapeutics)
